Gene list: Genetics Lipoma Hmgic Lhfp GSE121887 1
Species: Mus musculus
Database: Enrichr library RNAseq Automatic GEO Signatures Mouse
Study: GSE121887
Set type: genes differentially expressed between conditions of a GEO RNA-seq study

Up-regulated or higher (250):
0610030E20Rik, 2700099C18Rik, Aanat, Abca9, Acadl, Acot1, Adnp, Afap1l1, Aff2, Akt2-ps, Aldh9a1, Amh, Amigo2, Angptl4, Anp32b, Anp32e, Apbb1ip, Apobr, Atp11b, Atp4a, B3gnt2, Bhlha15, Bicra, Btla, Btnl2,
C1qbp, C6, Ca15, Cacna2d3, Card6, Ccdc120, Ccdc15, Ccdc97, Ccl19-ps4, Ccnb1-ps, Ccnk, Cd1d1, Cd47, Cd55, Cd83, Cd96, Cdk19, Cenpq, Cnot6, Col6a5, Crtam, Csprs, Cstf2, Ctcf, Cwc22rt3,
Cwf19l1, Cysltr2, Cr2, Dennd4a, Dhrs9, Dhx9, Dnah14, Drosha, Eif1, Eif4ebp2, Enpp4, Ercc8, Erh, Exoc3l, Exog, Exosc8, Fam78b, Fancl, Fbl, Fbxo43, Fhip2b, Frg1, Fus, Fv1, Gabpb1,
Gar1, Gas7, Gm10052, Gm10146, Gm10241, Gm10762, Gm12895, Gm12896, Gm14300, Gm15368, Gm15387, Gm15427, Gm15452, Gm15542, Gm16223, Gm21370, Gm29394, Gm31663, GM42742, Gm45186, Gm45234, Gm4617, Gm5898, Gm5901, Gm5940,
Gm6741, Gm6863, Gm7694, Gm9260, Gm9761, Gm9775, Gm9800, Gpr35, Gucy1b1, H2ac23, Haus1, Hdac1, Hdac1-ps, Hnrnpa1, Hnrnpa2b1, Hnrnpa3, Hnrnpab, Hnrnpd, Hnrnpul2, Hopx, I0C0044D17Rik, Ier2, Il27, Il2rg, Il4i1,
Il7r, Ipp, Irf2, Jaml, Khdrbs1, Kif2a, Klhdc3, Kpna2rt, Lcat, Lep, Lipc, Lrrc47, Lsm14a, Luc7l2, Ly6g6d, Lyar, Mbd6, Mcm9, Metap2, Mfsd6l, Mgl2, Mpzl1, Mtfr2, Mxi1, Mybbp1a,
Myh10, Myo15b, Nmi, Myzap, Naa35, Ncald, Ncoa7, Nicol1, Nob1, Myc, Nolc1, Nop56, Nup160, Nup43, Nup93, Nyx, Osm, Pabpc1, Pam16l, Pcbp2, Pde1c, Pds5b, Pdzk1, Pik3cb, Plek,
Plin1, Pogz, Polr2a, Pom121, Ppat, Ppm1b, Ppp1r10, Ppp2r1b, Prelid2, Prkcg, Prokr1, Prpf3, Prps1, Pstpip2, Ptger3, R3hdm1, Rad21, Ramp1, Rapgefl1, Rchy1, Rfx3, Ripor1, Rnf38, Rnf5, RP23-402O17.1,
Rpl21, Rpl26, Rpl27, Rpl38-ps2, Rps16-ps2, Rps27a-ps3, Ruvbl1, Sack1f, Safb, Samsn1, Sarnp, Sec22c, Setd1b, Sfpq, Slamf8, Slc36a2, Slc6a19, Snrpd3, Spen, Srcap, Srrm1, Stambp, Susd2, Susd5, Synj1,
Syt9, Taf15, Tceanc, Tdg, Tenm4, Tfrc, Timp4, Tincr, Tlr9, Tmem156, Tmem265, Tomm6, Trim59, Tshr, Ttll1, Ube2k, Uchl5, Usp1, Vcam1, Zbtb34, Zc3h12d, Zfp366, Zfp407, Zfp94, Sp2

Down-regulated or lower (248):
2010315B03Rik, 5730455P16Rik, A4galt, Abhd14b, Agpat1, Akap6, Aldh3a1, Amot, Amt, Ank2, Ank3, Ankrd1, Ankrd39, Ankrd42, Anxa11, Anxa8, Ap5s1, Arfgef3, Arhgap44, Armh4, Asb10, Asphd2, Atxn1, Auts2, B3gnt9,
B4galt2, B630019K06Rik, Baiap2l1, BC024978, Bnip3, Borcs7, Brsk1, Ca5b, CAAA01180111.1, Cacna1c, Cacng7, Cadps2, Carnmt1, Castor2, Cavin4, Ccdc126, Ccdc136, Cdc14b, Cdk15, Cdon, Cercam, Chpt1, Chrd, Chrnb1, Col16a1,
Col19a1, Col3a1, Col4a5, Cops7b, Creb3l3, Cryab, Csrnp2, Cst6, Cx3cl1, Cyp2u1, D630003M21Rik, Daglb, Dbndd2, Defb42, Dhcr24, Dhdh, Dner, Dusp19, Dusp9, Duxbl1, Ebf2, Efna2, Efna4, Eln, Entpd7,
Epha4, Etv4, Evc, Fam81a, Ferry3, Fgf1, Fgf9, Fhl3, Flnc, Fmod, Fndc5, Fyco1, Galnt17, Galnt18, Gfod2, Glb1l, Gm10254, Gm12397, Gm12715, Gm14324, Gm15446, Gm18537, Gm20521, GM20721, GM21967,
Gm42715, Greb1, Gvin1, Hdx, Hnrnpll, Homer2, Hoxc8, Hoxd4, Hrh1, Hspb1, Hspb7, Hspb8, Htra3, Hykk, Ifi211, Il11, Ildr2, Iqcb1, Itgb6, Itpr1, Itpripl1, Jph2, Kcnn1, Kif5a, Kif7,
Klhl26, Klhl31, Ksr2, Lca5l, Ldlr, Lgr6, Lmcd1, Lmod2, Lpin3, Lrrc15, Lrrc17, Lrtm1, Lsm12, Ly6a, Lynx1, Lyzl4, Map3k12, Mapt, Mettl3, Mn1, mt-Nd2, Mturn, Musk, Mustn1, Myrf,
Ncam1, Ncmap, Neu1, Neurl1a, Neurl2, Nexn, Nol3, Nphp4, Nptxr, Npy, Nr6a1, Nudt12, Onecut2, Osr1, Pacsin3, Pcdh17, Pcdhac2, Pcdhgb2, Pcdhgc5, Pgbd5, Pla1a, Plac9, Plag1, Plat, Pomgnt2,
Pomt2, Pon3, Pou2af3, Pou3f3, Prelp, Prickle2, Prmt5, Prr15, Prrx2, Psme2b, Ptchd1, Ptges3l, Pygo1, Radil, Rapgef1, Rarres1, Rbak, Rtp4, Samd5, Scn1b, Scn2a, Sel1l3, Sema3c, Sertad4, Sh3rf3,
Shank1, Shisa4, Shisal1, Six1, Six4, Slc27a1, Slc60a2b, Slc6a7, Sox9, Speg, Ssc5d, Syndig1l, Synm, Tafa5, Tbx3, Tecpr1, Thbs3, Thg1l, Tmem117, Tmem170, Tmem254, Tmem41a, Tnfrsf12a, Tpm1, Tpm2,
Trim2, Tsku, Ttc9, Ttll7, Ttyh2, Ugt1a6b, Unc13c, Upp2, Usp2, Uvssa, Vwa5b2, Wnt4, Yod1, Zbtb20, Zbtb47, Zc3h6, Zdhhc1, Zfp444, Zfp827, Zfp874a, Zfp937, Zfp959, Zmym6
